# GSE110569 C57Bl6-vs-SREBP-1 Mm Chip Liver

Organism: Homo sapiens
Source: Enrichr library Diabetes Perturbations GEO 2022
Set type: genes differentially expressed in disease samples or models against controls
Resource: https://appyters.maayanlab.cloud/#/Gene_Expression_T2D_Signatures

Down-regulated or lower (33):
- HMGN2 (high mobility group nucleosomal binding domain 2)
- SLC19A1 (solute carrier family 19 member 1)
- RARRES1 (retinoic acid receptor responder 1)
- NR1D2 (nuclear receptor subfamily 1 group D member 2)
- LPIN1 (lipin 1)
- MT-ND6 (mitochondrially encoded NADH dehydrogenase 6)
- S100A11 (S100 calcium binding protein A11)
- MOXD1 (monooxygenase DBH like 1)
- CIART (circadian associated repressor of transcription)
- NYX (nyctalopin)
- RNASEK (ribonuclease K)
- SAA1 (serum amyloid A1)
- C1QC (complement C1q C chain)
- EIF4EBP2 (eukaryotic translation initiation factor 4E binding protein 2)
- SFI1 (SFI1 centrin binding protein)
- KRTAP5-3 (keratin associated protein 5-3)
- UBA52 (ubiquitin A-52 residue ribosomal protein fusion product 1)
- SERPINA12 (serpin family A member 12)
- KRTAP5-2 (keratin associated protein 5-2)
- MTMR9 (myotubularin related protein 9)
- ARRDC3 (arrestin domain containing 3)
- SP140 (SP140 nuclear body protein)
- NR1D1 (nuclear receptor subfamily 1 group D member 1)
- TNS2 (tensin 2)
- RGS16 (regulator of G protein signaling 16)
- WDR83OS (WD repeat domain 83 opposite strand)
- MN1 (MN1 proto-oncogene, transcriptional regulator)
- PHLDA1 (pleckstrin homology like domain family A member 1)
- TRMT112 (tRNA methyltransferase activator subunit 11-2)
- DBP (D-box binding PAR bZIP transcription factor)
- LCN2 (lipocalin 2)
- NNT (nicotinamide nucleotide transhydrogenase)
- SAA2 (serum amyloid A2)

Study: GSE110569
